SMARCA5
Homo sapiens, CM4AI KOLF21J CRISPRi Gene Perturbation Atlas, Harmonizome

Up-regulated genes (236):
A3GALT2, ABCC12, ADAMTSL5, ALDH3B1, AMIGO1, AMTN, ANKRD63, AP2M1, APBB1IP, APOH, ARHGAP36, ARID1B, ARL9, ARX, ASB5, ATP1A4, B2M, BNC2, BPIFC, C15orf61, C1orf167, C5orf58, CALM1, CARD18, CASQ2,
CATSPER3, CCN4, CCT5, CD28, CD68, CHODL, CIB2, CIDEA, CIMIP7, CIROZ, CLEC14A, CNOT3, COL15A1, COL20A1, COX17, CR2, CRABP1, CTSO, CUL4B, CXCL13, CXCL2, DHX40, DNAH12, DNAJC5B, DPYD,
DRC2, DYRK1B, EBLN1, EIF3B, EIF3CL, ENTPD7, EPCIP, ERG, ERVH48-1, ESPNL, EYA4, FABP4, FAH, FAM107A, FAM135B, FAM43B, FAM81B, FLNC, FOXA2, FOXC1, FOXN4, FRMD7, FZD1, GAL, GALNT5,
GALNTL5, GAPDHS, GAS7, GBP6, GBX2, GFI1, GFY, GJB6, GJD2, GLIPR1L2, GNAI2, GNMT, GOLGA6L2, GPALPP1, GPAT3, GPR35, GPR62, GSTT2, HBM, HGS, HIVEP3, HK3, HKDC1, HMGCS2, HMX3,
HS6ST3, HSD11B1, HTR1B, IL1R1, KCNA7, KCNF1, KCNH1, KCNQ3, KISS1, KLHL4, KNG1, LCN12, LEKR1, LILRB3, LILRB5, LINGO2, LITAFD, LPAR5, LRIT3, MCFD2, MGARP, MOG, MPPED2, MS4A3, MS4A4A,
MS4A6E, MSANTD1, MTF2, MYADML2, MYL3, NAA11, NANOS3, NAV1, NDUFB1, NFILZ, NLRC5, NOTCH4, NTM, NXPH3, OC90, OOSP3, OPRM1, OR2AT4, OR51M1, OSGIN1, OTOP2, OVOL3, PCSK5, PDE6A, PECAM1,
PELO, PHLDB2, PI4KB, PIWIL1, PLA2G4B, PLD3, PLS1, POLR2L, POU4F3, PRDM7, PRG3, PRIMPOL, PROK1, PROZ, PRRX1, PRSS22, PSG3, PTGS1, PWWP3B, RASGRF2, RBFOX1, RBP4, RND3, SCRT1, SDR16C5,
SEC14L3, SEPTIN7, SERPINB9, SF3B3, SIGLECL1, SIX6, SKAP2, SLA, SLC22A10, SLC2A7, SLC36A2, SLC38A11, SLC7A9, SLC9A2, SLFN12L, SMIM17, SNCAIP, SOX18, SPRYD7, SPTA1, TAAR1, TAB3, TAFAZZIN, TAS2R40, TBX15,
TBX20, TEX101, TEX19, TEX35, TEX36, TEX46, TIMD4, TLR2, TM4SF20, TMEM164, TMEM217, TMEM88, TMSB10, TMSB15C, TNFRSF18, TNFSF4, TNFSF9, TNK1, TOMM7, TPPP2, TRIM68, TRPC5OS, TTC23, TUBA4B, TYW1B,
UCN, UQCR10, UTS2, VGF, VRK2, WDTC1, ZC3H11B, ZNF285, ZNF324, ZNF699, ZSCAN4
